Organism: Homo sapiens
Source: Enrichr library Old CMAP
Set type: genes differentially expressed after treatment with a drug or compound
Resource: http://www.broadinstitute.org/cmap/

Up-regulated or higher (100):
A2M, ADAM18, ADCK2, ADGRE3, ADRA1D, AKT2, ALPL, ANKRD55, AP5Z1, APAF1, AR, ATN1, BFSP2, BLTP3B, C1orf54, CALD1, CAMK2G, CD52, CDADC1, CDHR2, CLCN7, CNN1, COL1A1, COL5A2, COMT,
DCAF4, DIO2, DMXL2, DRD1, EHBP1L1, ENO3, EPHB2, EXOC7, EYA4, F2RL2, FHL1, FLJ11292, GLP1R, GPR137, GPR157, GSAP, HIP1, HLA-DPA1, HNF1B, IFI6, IFITM1, IGHA1, IL1RAPL2, IMPG2, ITGB3,
ITGB8, JAK2, KCNG1, LAT2, LOC150759, LPCAT4, MAP4, MARK4, MAST3, MEAK7, MSL3, NOS1AP, NT5E, NXPH4, OAS3, OPRPN, OXCT2, PARVB, PGAP3, PLA2G6, PLAU, PLK4, PML, PPP2R1B, PRMT2IP,
RAC2, RASSF8, RERE, RIMS3, RUSC2, S100A7, SCLY, SFTPD, SLCO1C1, SLITRK3, SMG6, SPAM1, SPN, TLE2, TLE4, TMEM8B, VAC14, VDR, WDR59, XYLB, ZFYVE9, ZNF532, ZNF710, ZNF76, ZYX

Down-regulated or lower (100):
AKR1C2, APOLD1, ARHGEF26, ARMC6, ASPHD1, B3GNT3, B4GALT2, BAG4, BHLHE41, BMERB1, C19orf73, CCDC9, CDKN2D, CHM, CLGN, CNGB3, CRIP1, CRY2, CYP4F11, DENND2B, DNAJB2, EFNA3, EGFL7, EML4, F2R,
FER, FKBP10, FRK, FSD1, FURIN, GCNT2, GJA9, GNG4, H4C3, HLA-DMA, HOXC5, HS3ST3A1, IER3IP1, IFT81, INKA2, ITGA3, KCNS3, KIF13A, KIF18A, KLF2, KPTN, KRT15, LOC100288387, LOC100291860, LRRC14,
METTL16, MITF, MUM1, NEK11, NME5, NPIPB3, NPM3, PCDHA6, PIM1, PLEKHO1, PMCH, PRODH, PROS1, QPCT, RASA2, RASAL1, RHPN1-AS1, RP2, RPGRIP1L, RPL23AP32, RRAGB, SAYSD1, SERPINA5, SLC12A5, SLC44A1,
SMIM14, SNX16, SPANXC, SPINK5, SPRY2, STAG3L4, TCHH, TENT5C, TFAP4, TFPI2, TGFB1I1, TMUB2, TNFRSF11A, TNFSF13, TRIM36, TRPC4AP, TTBK2, TUBG2, USP36, ZDHHC11, ZNF227, ZNF350, ZNF492, ZNF551, ZNF552

Gene set: chlorpropamide-5391
